Set: BPIFA1
Species: Homo sapiens
Database: Harmonizome dataset LINCS L1000 CMAP CRISPR Knockout Consensus Signatures
Description: BPI fold containing family A, member 1. This gene is the human homolog of murine plunc, and like the mouse gene, is specifically expressed in the upper airways and nasopharyngeal regions. The encoded antimicrobial protein displays antibacterial activity against Gram-negative bacteria. It is thought to be involved in inflammatory responses to irritants in the upper airways and may also serve as a potential molecular marker for detection of micrometastasis in non-small-cell lung cancer. Multiple transcript variants resulting from alternative splicing in the 3' UTR have been detected, but the full-length nature of only three are known. [provided by RefSeq, Aug 2014] (NCBI Entrez Gene Database, 51297)
Link: https://ncbi.nlm.nih.gov/gene/51297
Set type: gene perturbation
Association: gene-gene associations by differential expression of gene A following perturbation of gene B
Measurement: gene expression by L1000 assay

Increased expression (250):
XPO7, PLK1, CDH1, ACAT2, CYP4B1, CLEC11A, HLA-DQA1, HTRA1, ABCG2, DAXX, LEFTY1, FIS1, DEFB1, SORBS3, NT5E, DEGS1, FCGBP, EPCAM, SDC1, TFPI2, AHCY, MLF1, LSM5, ADAT1, VNN1,
ADIRF, ITM2C, GPR137B, TMEM255A, CRABP1, NDUFB7, LTB, RPS4Y1, UCP2, CLDN5, SORL1, THBS2, GRAMD1C, S100A11, FERMT1, QPRT, ATOX1, SPOCK2, ASRGL1, LGALS3, CYFIP2, F2RL1, SYBU, NPEPL1, BPHL,
ESR1, PHLDA1, RHOC, HAL, PGLS, LAMP5, EIF6, PYCARD, NUTF2, PAPSS2, NVL, PIPOX, RNASET2, PBX3, ADD3, JAG1, FAR2, MUC16, SCGB1A1, PRPF4, GSTP1, ARG1, AOC1, TMEM160, DDB2,
THBS1, GPX2, ATP5MC2, THBD, VAMP8, ACP5, FXYD2, MT1F, GAS6, MRPL23, BACE2, ANK3, RUVBL1, PODXL, LGALS4, CNIH4, BGN, COL4A3, SLC1A1, SHCBP1, DCXR, STEAP3, ICAM2, ALDH5A1, ELF3,
CETN2, RGS3, SEMA5A, C1orf54, UBFD1, ZNHIT1, SRGN, TRAPPC2L, DNASE1L3, CYBA, IGFBP2, UMOD, SUCLG2, PLLP, BHLHE41, RFTN1, HSD11B2, PEG3, EIF4E2, ARHGDIB, IMPDH2, CYP27B1, EEF1D, MT1X, HAPLN1,
LAGE3, PLS3, MDK, ADGRF5, NAT1, NPR1, SCAND1, BIRC3, ALDH3B1, ATIC, ADGRG6, RNF167, MT1H, PTHLH, VPS51, LAMP3, CLIC1, LAMC2, L1TD1, EMP2, MKKS, PEBP1, XPNPEP1, TAF9B, GSTO1,
EIF3G, HSBP1, BLNK, ISYNA1, MUC2, MFAP3L, SH3BGRL3, TMC5, COA3, LTBP2, CYP4F3, RAB25, PRELP, TFPT, CYP3A5, MSMO1, SLC39A8, GSTZ1, DCPS, INAVA, DIAPH2, PSMF1, GALNT6, MRPS18A, POU2AF1,
SLC12A1, NDUFB11, R3HCC1, COPZ2, PPP1R14B, EPRS1, USE1, LRRFIP1, CCL5, ZC2HC1A, DCTPP1, IMPACT, FBP1, EYA2, ARL3, NEBL, ALDOB, MT1HL1, PDCD4, NUDT4, CXCL14, CXCL12, IGF2BP2, ID4, CD4,
TMEM231, RPS27L, NPHS2, CFDP1, SP110, MATN2, FABP1, PTPRZ1, SPRED2, AUTS2, ERGIC3, RASL11B, PDLIM2, DPEP1, RAB21, PECR, MAFB, CTSD, BPGM, PAMR1, NOP56, SLC67A1, UCHL1, TECR, CBR3,
PER2, COASY, CEACAM7, CREB3L1, C7, NMRK1, CUEDC2, MZT2A, SH3YL1, DIO1, TTC12, CAPG, FDPS, CTBP2, NDUFB8, ANO1, DOK5, SPATA2L, CNOT4, KCTD12, GUK1, STON1, MSLN, CDKN1B, ATP8B1

Decreased expression (247):
DNAJA3, RHOBTB3, LEF1, PMP22, MAP7, CKM, PHACTR2, RTN2, G0S2, TTN, AKR1C3, DUSP5, TPD52L1, SLC1A3, ACTA1, PPL, BMP4, C1S, APOD, RNPS1, FHL1, MYBPC1, AZGP1, KLHL41, MYL2,
MB, MYL1, MAN2A1, ADM, DES, ACTC1, NAMPT, MTCL1, MYOT, ALDH1A1, TGFBI, FABP4, HS2ST1, HACD1, SVIL, H1-0, FBLN1, NRCAM, MYH2, SUB1, SLC38A1, IDO1, CD164, LTF, SERPINB2,
STC2, RAD23B, AGT, RHOB, NEAT1, ENO3, SLN, SORBS1, CPB1, ATP2A2, ZEB1, TNNC1, HSPB8, SOD2, CHKB, CA3, TNNC2, CFB, ASNS, SRRM2, TARS1, COL4A5, GALNT7, IRS2, ELOVL5,
RERE, ACADVL, TLE4, KANK1, STAM, NPTN, TGFBR3, IGFBP5, EGR1, NPY, ACTN2, PYGM, TLK2, GBP1, SMPX, ATP2A1, ABLIM1, S100A8, DENND5A, TSPAN13, PLIN1, MAGEA3, TPSAB1, LOX, TIMP3,
HK2, HHEX, REV3L, TNNI2, PCLAF, ADIPOQ, CHAC1, NEFH, NNT, C3, FNDC3A, CHI3L1, SLC7A1, TPM3, SPEN, GRIA2, ITM2A, CSRP3, CCN3, SPOCK1, MN1, MYBPC2, CXCL11, PRAME, PLOD2,
FOXN3, AKR1C2, PDE4DIP, TMED5, ATP2B4, EMP1, ZZEF1, CD55, SLC38A2, PITX1, MAGEB2, LGR5, FOXF2, ELP1, MYC, EDRF1, KCNK3, TMEM158, COL15A1, IMPA2, TMPRSS11E, CNN3, CCNG2, GALNT12, IL1RN,
KTN1, NIBAN1, TASOR2, MYL11, NKTR, HSPB7, MAPK8IP3, ALDH3A2, TYMP, PRC1, DGKD, LDB3, ADIPOR2, DLG1, TNNT1, PLA2G2A, PILRB, GOLGA8A, GPATCH8, EFR3A, LRIG1, DMPK, ASPH, ALDH3A1, PGGHG,
UQCRFS1, FERMT2, DLD, CILP, PCP4, JUNB, TNC, PAFAH1B1, WSB1, PI4KA, XIC, MARS1, AKR1C1, PPIC, CPE, YBX3, ATP1B1, CD36, USP33, ITGA6, DENND4B, TNNI1, PEA15, PLD3, EZH2,
ST18, SERPINI1, EHBP1, UBP1, LRP1, CRKL, C1R, CADM1, MLLT11, MFAP4, SLC16A1, PRKAR2B, RYR1, UBE2I, PBXIP1, OXSR1, REEP1, AHCYL1, KANK2, ABCC1, KRAS, TULP4, TBX3, TNFAIP2, EIF4G1,
MICALL1, EPHB6, SSX1, MEX3D, DHRS2, NPR3, BIN1, PPARG, PLBD1, ITGA7, FNDC3B, HBD, RANBP2, CRYAB, TUG1, CXCL10, PTPRM, SLC7A5, RAB11FIP2, ARMCX3, EEF1A2, COPB2
